Organism: Homo sapiens
Source: Enrichr library LINCS L1000 Chem Pert
Set type: genes differentially expressed after treatment with a drug or compound
Resource: https://clue.io/

Up-regulated or higher (102):
- ABHD4 (abhydrolase domain containing 4, N-acyl phospholipase B)
- ADM (adrenomedullin)
- ALDOC (aldolase, fructose-bisphosphate C)
- ARHGAP12 (Rho GTPase activating protein 12)
- ASNS (asparagine synthetase (glutamine-hydrolyzing))
- ATF4 (activating transcription factor 4)
- BIN1 (bridging integrator 1)
- CARS1 (cysteinyl-tRNA synthetase 1)
- CASP7 (caspase 7)
- CBS (cystathionine beta-synthase)
- CEBPG (CCAAT enhancer binding protein gamma)
- CEMIP (cell migration inducing hyaluronidase 1)
- CHAC1 (ChaC glutathione specific gamma-glutamylcyclotransferase 1)
- COL1A1 (collagen type I alpha 1 chain)
- CRYAB (crystallin alpha B)
- CXCL5 (C-X-C motif chemokine ligand 5)
- DDIT3 (DNA damage inducible transcript 3)
- DDIT4 (DNA damage inducible transcript 4)
- DNAJB1 (DnaJ heat shock protein family (Hsp40) member B1)
- DNAJB2 (DnaJ heat shock protein family (Hsp40) member B2)
- DUSP1 (dual specificity phosphatase 1)
- DUSP3 (dual specificity phosphatase 3)
- EBP (EBP cholestenol delta-isomerase)
- EGR1 (early growth response 1)
- EMX2 (empty spiracles homeobox 2)
- FADS1 (fatty acid desaturase 1)
- FBXO2 (F-box protein 2)
- FOSL1 (FOS like 1, AP-1 transcription factor subunit)
- FTH1 (ferritin heavy chain 1)
- GADD45A (growth arrest and DNA damage inducible alpha)
- GAS6 (growth arrest specific 6)
- GLS (glutaminase)
- GNPDA1 (glucosamine-6-phosphate deaminase 1)
- GREM1 (gremlin 1, DAN family BMP antagonist)
- HBB (hemoglobin subunit beta)
- HIVEP2 (HIVEP zinc finger 2)
- HMGCS1 (3-hydroxy-3-methylglutaryl-CoA synthase 1)
- HMOX1 (heme oxygenase 1)
- HS1BP3 (HCLS1 binding protein 3)
- HSPA6 (heat shock protein family A (Hsp70) member 6)
- HSPH1 (heat shock protein family H (Hsp110) member 1)
- HTATIP2 (HIV-1 Tat interactive protein 2)
- IDS (iduronate 2-sulfatase)
- IFRD1 (interferon related developmental regulator 1)
- IL1R2 (interleukin 1 receptor type 2)
- JMJD6 (jumonji domain containing 6, arginine demethylase and lysine hydroxylase)
- JUN (Jun proto-oncogene, AP-1 transcription factor subunit)
- KDM3A (lysine demethylase 3A)
- KLHL24 (kelch like family member 24)
- LAGE3 (L antigen family member 3)
- LDLR (low density lipoprotein receptor)
- LPIN1 (lipin 1)
- LSS (lanosterol synthase)
- MAP1LC3B (microtubule associated protein 1 light chain 3 beta)
- ME1 (malic enzyme 1)
- MICAL2 (microtubule associated monooxygenase, calponin and LIM domain containing 2)
- MORC4 (MORC family CW-type zinc finger 4)
- MT1M (metallothionein 1M)
- MYO10 (myosin X)
- NDRG1 (N-myc downstream regulated 1)
- NEU1 (neuraminidase 1)
- NFIL3 (nuclear factor, interleukin 3 regulated)
- NPC2 (NPC intracellular cholesterol transporter 2)
- NPIPA1 (nuclear pore complex interacting protein family member A1)
- NR1D2 (nuclear receptor subfamily 1 group D member 2)
- NRCAM (neuronal cell adhesion molecule)
- NUPR1 (nuclear protein 1, transcriptional regulator)
- OPTN (optineurin)
- P4HA2 (prolyl 4-hydroxylase subunit alpha 2)
- PHGDH (phosphoglycerate dehydrogenase)
- PHYH (phytanoyl-CoA 2-hydroxylase)
- PKD1P1 (polycystin 1, transient receptor potential channel interacting pseudogene 1)
- POSTN (periostin)
- PPP1R15A (protein phosphatase 1 regulatory subunit 15A)
- PRSS21 (serine protease 21)
- PSAT1 (phosphoserine aminotransferase 1)
- QPRT (quinolinate phosphoribosyltransferase)
- RAB29 (RAB29, member RAS oncogene family)
- RAD9A (RAD9 checkpoint clamp component A)
- RHOQ (ras homolog family member Q)
- RRAGD (Ras related GTP binding D)
- SCD (stearoyl-CoA desaturase)
- SDC4 (syndecan 4)
- SLC1A3 (solute carrier family 1 member 3)
- SLC3A2 (solute carrier family 3 member 2)
- SLC7A11 (solute carrier family 7 member 11)
- SLC7A7 (solute carrier family 7 member 7)
- SNAP25 (synaptosome associated protein 25)
- SPOCK2 (SPARC (osteonectin), cwcv and kazal like domains proteoglycan 2)
- SQSTM1 (sequestosome 1)
- STMN2 (stathmin 2)
- STX3 (syntaxin 3)
- STXBP1 (syntaxin binding protein 1)
- TFE3 (transcription factor binding to IGHM enhancer 3)
- TGFA (transforming growth factor alpha)
- TSC22D3 (TSC22 domain family member 3)
- TUFT1 (tuftelin 1)
- UAP1L1 (UDP-N-acetylglucosamine pyrophosphorylase 1 like 1)
- UPP1 (uridine phosphorylase 1)
- VAT1 (vesicle amine transport 1)
- XPOT (exportin for tRNA)
- YARS1 (tyrosyl-tRNA synthetase 1)

Down-regulated or lower (119):
- VTCN1 (V-set domain containing T cell activation inhibitor 1)
- SERPINA1 (serpin family A member 1)
- SOX4 (SRY-box transcription factor 4)
- CYP4B1 (cytochrome P450 family 4 subfamily B member 1)
- CDH11 (cadherin 11)
- TMSB15B (thymosin beta 15B)
- PCCB (propionyl-CoA carboxylase subunit beta)
- TBC1D9 (TBC1 domain family member 9)
- TMEM165 (transmembrane protein 165)
- PTGER3 (prostaglandin E receptor 3)
- NR2F2 (nuclear receptor subfamily 2 group F member 2)
- MEIS2 (Meis homeobox 2)
- MYCBP (MYC binding protein)
- KIF20A (kinesin family member 20A)
- H4C3 (H4 clustered histone 3)
- PLAT (plasminogen activator, tissue type)
- NR2F1 (nuclear receptor subfamily 2 group F member 1)
- TPSB2 (tryptase beta 2)
- SERPINE2 (serpin family E member 2)
- RRM2 (ribonucleotide reductase regulatory subunit M2)
- PRSS23 (serine protease 23)
- DLK1 (delta like non-canonical Notch ligand 1)
- DCPH1 (damage control phosphatase 1)
- TYMS (thymidylate synthetase)
- NEK2 (NIMA related kinase 2)
- SFPQ (splicing factor proline and glutamine rich)
- TACSTD2 (tumor associated calcium signal transducer 2)
- TOP2A (DNA topoisomerase II alpha)
- ESR1 (estrogen receptor 1)
- FAM13A (family with sequence similarity 13 member A)
- MATN2 (matrilin 2)
- MRPL20 (mitochondrial ribosomal protein L20)
- MAOB (monoamine oxidase B)
- PCNA (proliferating cell nuclear antigen)
- ITPR1 (inositol 1,4,5-trisphosphate receptor type 1)
- MYB (MYB proto-oncogene, transcription factor)
- CXCL9 (C-X-C motif chemokine ligand 9)
- CRYBG1 (crystallin beta-gamma domain containing 1)
- PAICS (phosphoribosylaminoimidazole carboxylase and phosphoribosylaminoimidazolesuccinocarboxamide synthase)
- MAD2L1 (mitotic arrest deficient 2 like 1)
- MARCKSL1 (MARCKS like 1)
- CD24 (CD24 molecule)
- LSM5 (LSM5 homolog, U6 small nuclear RNA and mRNA degradation associated)
- CXCL11 (C-X-C motif chemokine ligand 11)
- ARHGDIB (Rho GDP dissociation inhibitor beta)
- PRDX3 (peroxiredoxin 3)
- IGFBP5 (insulin like growth factor binding protein 5)
- LYZ (lysozyme)
- EFEMP1 (EGF-like fibulin extracellular matrix protein 1)
- AGR2 (anterior gradient 2, protein disulphide isomerase family member)
- GBP1 (guanylate binding protein 1)
- CIRBP (cold inducible RNA binding protein)
- NFIB (nuclear factor I B)
- FGFR3 (fibroblast growth factor receptor 3)
- SCUBE2 (signal peptide, CUB domain and EGF like domain containing 2)
- PRKCD (protein kinase C delta)
- DLGAP5 (DLG associated protein 5)
- CELSR1 (cadherin EGF LAG seven-pass G-type receptor 1)
- MGP (matrix Gla protein)
- CA12 (carbonic anhydrase 12)
- RAB31 (RAB31, member RAS oncogene family)
- SNRPE (small nuclear ribonucleoprotein polypeptide E)
- SLC39A6 (solute carrier family 39 member 6)
- BASP1 (brain abundant membrane attached signal protein 1)
- ETNK1 (ethanolamine kinase 1)
- NPY1R (neuropeptide Y receptor Y1)
- GABRP (gamma-aminobutyric acid type A receptor subunit pi)
- TPSAB1 (tryptase alpha/beta 1)
- ALCAM (activated leukocyte cell adhesion molecule)
- PDZRN3 (PDZ domain containing ring finger 3)
- BAMBI (BMP and activin membrane bound inhibitor)
- CRIP2 (cysteine rich protein 2)
- LGALS3BP (galectin 3 binding protein)
- PSME3 (proteasome activator subunit 3)
- XIST (X inactive specific transcript)
- HNMT (histamine N-methyltransferase)
- TFF1 (trefoil factor 1)
- AP2B1 (adaptor related protein complex 2 subunit beta 1)
- MARCKS (myristoylated alanine rich protein kinase C substrate)
- CDK1 (cyclin dependent kinase 1)
- DUT (deoxyuridine triphosphatase)
- GREB1 (growth regulating estrogen receptor binding 1)
- NEDD9 (neural precursor cell expressed, developmentally down-regulated 9)
- CDH1 (cadherin 1)
- OLFM4 (olfactomedin 4)
- GJA1 (gap junction protein alpha 1)
- UGDH (UDP-glucose 6-dehydrogenase)
- B3GNT1
- AGRN (agrin)
- NRIP1 (nuclear receptor interacting protein 1)
- IGF1 (insulin like growth factor 1)
- TCF3 (transcription factor 3)
- CCNA2 (cyclin A2)
- HDGFL3 (HDGF like 3)
- INPP4B (inositol polyphosphate-4-phosphatase type II B)
- RAD23B (RAD23 nucleotide excision repair protein B)
- LRIG1 (leucine rich repeats and immunoglobulin like domains 1)
- CDC25A (cell division cycle 25A)
- LOXL1 (lysyl oxidase like 1)
- GATA3 (GATA binding protein 3)
- TNFSF10 (TNF superfamily member 10)
- IGFBP2 (insulin like growth factor binding protein 2)
- MMP9 (matrix metallopeptidase 9)
- SLC5A6 (solute carrier family 5 member 6)
- ABCD3 (ATP binding cassette subfamily D member 3)
- CCND1 (cyclin D1)
- TSPAN13 (tetraspanin 13)
- ZWINT (ZW10 interacting kinetochore protein)
- WWTR1 (WW domain containing transcription regulator 1)
- CDC42 (cell division cycle 42)
- SFRP1 (secreted frizzled related protein 1)
- LRRC17 (leucine rich repeat containing 17)
- CCL19 (C-C motif chemokine ligand 19)
- DNAJC12 (DnaJ heat shock protein family (Hsp40) member C12)
- LTBP1 (latent transforming growth factor beta binding protein 1)
- SORL1 (sortilin related receptor 1)
- NAT1 (N-acetyltransferase 1)
- MBNL1 (muscleblind like splicing regulator 1)
- SPARCL1 (SPARC like 1)

Set: LJP006 MCF7 24H-afatinib-10
